Organism: Homo sapiens
Source: Enrichr library LINCS L1000 Chem Pert
Set type: genes differentially expressed after treatment with a drug or compound
Resource: https://clue.io/

Up-regulated or higher (95):
ACSF2, ADCY2, ADCYAP1, ADH5, AKAP13, ALPL, APEH, ASCC3, ASRGL1, ATAD2, ATP2B1, C11orf71, C5, CAD, CAPN10, CAST, CAV1, CCDC144A, CCL25, CCNE2, CEP68, CEP72, CEP85, CETN1, CFH,
CHEK1, CLCNKB, CLU, CMAS, COCH, CPS1, DCAF10, DEXI, DLD, DPM2, DTNA, EI24, ENSA, ETV2, FBXL12, FTSJ1, GAPDH, GFAP, GNL3L, GTPBP8, HAVCR1, HBB, HSD17B11, HTR3A, HTR5A,
IDH3G, IL27RA, INF2, ITGA4, ITGB1BP1, JUN, KAT8, KCNJ5, KIF5C, KLHL22, LMO4, LRPAP1, MIA2, MNAT1, MOCS2, MPIG6B, MVB12B, NR3C1, NRXN2, PAX4, PEBP1, PKP3, PLCE1, PLS1, PPFIBP2,
PRELP, PRKG1, REX1BD, SNCA, STX1A, TAOK2, TM4SF1, TMEM97, UBQLN2, UCP3, UTP14A, ZNF783, ZNF79, ZNHIT2, ZNHIT3, ZNHIT6, ZWILCH, ZWINT, ZXDB, ZXDC

Down-regulated or lower (56):
- AADAC (arylacetamide deacetylase)
- ABCF1 (ATP binding cassette subfamily F member 1)
- ADCK2 (aarF domain containing kinase 2)
- AGL (amylo-alpha-1,6-glucosidase and 4-alpha-glucanotransferase)
- AMDHD2 (amidohydrolase domain containing 2)
- ANXA11 (annexin A11)
- ANXA5 (annexin A5)
- AP1S1 (adaptor related protein complex 1 subunit sigma 1)
- AP3S2 (adaptor related protein complex 3 subunit sigma 2)
- ARHGAP35 (Rho GTPase activating protein 35)
- ASGR2 (asialoglycoprotein receptor 2)
- ATF4 (activating transcription factor 4)
- ATXN7L1 (ataxin 7 like 1)
- BICD2 (BICD cargo adaptor 2)
- BRCA2 (BRCA2 DNA repair associated)
- BRWD1 (bromodomain and WD repeat domain containing 1)
- CASP3 (caspase 3)
- CDH19 (cadherin 19)
- CHMP6 (charged multivesicular body protein 6)
- CHRNG (cholinergic receptor nicotinic gamma subunit)
- CLCN7 (Cl-/H+ antiporter 7)
- CLIC4 (CLIC family member 4)
- CRISP3 (cysteine rich secretory protein 3)
- CRYAB (crystallin alpha B)
- DMAC2 (distal membrane arm assembly component 2)
- DTNB (dystrobrevin beta)
- EED (embryonic ectoderm development)
- EFEMP2 (EGF-like fibulin extracellular matrix protein 2)
- EML3 (EMAP like 3)
- EVA1B (eva-1 homolog B)
- FABP2 (fatty acid binding protein 2)
- FBXO21 (F-box protein 21)
- FHL1 (four and a half LIM domains 1)
- FHL2 (four and a half LIM domains 2)
- GABRA6 (gamma-aminobutyric acid type A receptor subunit alpha6)
- GABRR2 (gamma-aminobutyric acid type A receptor subunit rho2)
- HEMK1 (HemK methyltransferase 1, mitochondrial release factors N(5)-glutamine)
- HLA-DMA (major histocompatibility complex, class II, DM alpha)
- HNRNPL (heterogeneous nuclear ribonucleoprotein L)
- HOXD11 (homeobox D11)
- IFNA2 (interferon alpha 2)
- INPP1 (inositol polyphosphate-1-phosphatase)
- MACF1 (microtubule actin crosslinking factor 1)
- NHLRC2 (NHL repeat containing 2)
- NPEPL1 (aminopeptidase like 1)
- NR4A2 (nuclear receptor subfamily 4 group A member 2)
- RFX5 (regulatory factor X5)
- RNH1 (ribonuclease/angiogenin inhibitor 1)
- RPL39L (ribosomal protein L39 like)
- RXYLT1 (ribitol xylosyltransferase 1)
- SINHCAF (SIN3-HDAC complex associated factor)
- STK10 (serine/threonine kinase 10)
- TNFRSF21 (TNF receptor superfamily member 21)
- ZMYM2 (zinc finger MYM-type containing 2)
- ZNF862 (zinc finger protein 862)
- ZNF91 (zinc finger protein 91)

Gene set: CPC006 HCT116 6H-akt inhibitor iv-10.0
